# Cell-essential genes in HLF

Organism: Homo sapiens
Source: BioGRID ORCS
Library: Avana (CRISPRn, knockout, Cas9)
Format: Pool, negative selection
Genes scored: 17670
Analysis: CERES
Hit criterion: Score.2 (FDR) < 0.05
Study: Meyers RM (2017), PMID 29083409

To identify gene hits at an FDR < 0.05, ORCS estimated FDRs for the CERES Avana dataset using customized gold-standard positive and negative sets of genes. The custom positive set included genes essential in at least 90% of cell lines in both the CERES Avana dataset (PMID:29083409) and the 10 lines included in Bertomeu et al. (PMID:29038160). The custom negative set included genes essential in zero cell lines from one of the two datasets and in <=10% of the other dataset.

Hits (1661):
CCT3, POLR2J, RAN, SARS1, POLR2L, PSMA3, PSMA6, NCBP2, SNRNP200, POLR3A, RUVBL1, PAFAH1B1, RRM2, EEF2, HNRNPK, TUBB, PSMB3, GINS2, PSMD14, BUB3, PHF5A, EIF2S1, POLR1C, TBC1D3C, LSM2,
SNRPF, RPL37, VCP, CDC23, ATP6V0C, RPL23, CHAF1B, DBR1, SMU1, SNRPD1, WDR43, CDC16, WDR82, SPC24, KIF11, TXNL4A, PSMA1, CDC45, MED30, DONSON, RPS20, NARS1, RPS13, PCNA, RPL12,
PRPF19, SBDS, PRPF8, DPAGT1, KIF18A, SNRPB, CDC123, RNGTT, POLR2I, TOP2A, SF3A1, CDK1, EIF4A1, NEDD1, COPB2, RPS11, PLK1, XRCC6, SNRPA1, RPA1, XAB2, ETF1, KPNB1, PSMD7, VPS25,
PSMB5, PSMA5, PUF60, AARS1, COPB1, UBL5, PFDN2, WEE1, DYNLRB1, SS18L2, TARS1, ESPL1, MED11, ANKLE2, YARS1, LRR1, TIMELESS, EIF3A, INTS11, RNPC3, PPP2R1A, CCT4, CLTC, XPO1, POLR3K,
FARSB, PSMB4, ATP6V1B2, SNRPD2, SUPT6H, POLR3H, SNRPE, SFPQ, RPL4, DNAJC17, RPL10A, ATP6V1A, RACK1, SRSF2, ATP6V1F, MCM7, NEDD8, ANAPC11, SF3B4, RPP21, UTP15, SF1, PPWD1, POLR2E, NUDT21,
POLR2B, CDC27, RPS6, HAUS1, TRNT1, RPL27, RPL24, CDK7, POLR2A, PSMA7, CIAO3, RBM25, POLE, COPG1, TRMT112, LSM8, NUF2, TUBGCP2, DHX37, RPL8, GTF2B, MTBP, TCP1, CHMP6, FAU,
FBL, SNAPC1, RPS29, ZMAT2, INTS3, UBTF, ARMC7, LTO1, SMC2, RBM22, NCAPG, CRCP, RPL11, ALG11, POLE2, ISCU, CHEK1, ATP6V0B, PCBP2, RPS9, DDB1, ALG2, BUD31, CIAO1, BRF2,
PRIM1, GPN3, POLR2D, CDCA8, GINS1, UTP4, RFC2, NUP205, LYRM4, MTREX, PFDN6, NFS1, DDX49, POLR3B, SF3B5, RPS28, PSMA4, VARS1, GEMIN5, SDE2, RRM1, DCTN5, NUP43, SYS1, MED8,
POLD3, CPSF1, RABGGTB, TAF6, SPOUT1, ARL2, CDC7, MASTL, RPL18, EIF5, RPL32, SNW1, CPSF4, DYNC1H1, CKAP5, RAD21, SNRNP25, DYNC1I2, ALDOA, SRP14, CENPN, RUVBL2, RSL24D1, PSMD6, RABGGTA,
RPL31, LSM7, CHERP, SEC13, SRSF1, PSMD4, SEC61A1, AIRIM, RPL7A, ACTL6A, MED26, CENPK, RPS16, U2AF1, DPH3, ORC6, COPS6, ELP5, KANSL3, RPS15A, CHMP2A, CENPW, LUC7L3, PDRG1, SRP54,
GPN1, QARS1, NUP93, SNAPC5, GTF2A2, GUK1, POP5, NELFB, PSMC3, TTC27, H3C15, CDC20, CFAP298, COPA, SEPHS2, TRAPPC3, PRPF38A, PRC1, MCM2, KARS1, CUL1, RCC1, RBM14, CDK9, DHDDS,
SBNO1, NCBP1, PSMA2, NSF, CARS1, DDX41, DAD1, CCT2, SLC39A7, PSMD3, CTCF, RAE1, GGPS1, TRRAP, DDX56, CDC5L, SRSF3, MAK16, DDX10, POLR2H, PFDN1, CLNS1A, ELL, RBM8A, TBC1D3H,
EIF4A3, EIF3I, PSMG4, SSU72, PPP1R2, BUB1B, RPLP0, NUS1, RPA2, EIF1AD, HSPA9, NACA, CDCA5, ATP2A2, ZNHIT2, DTL, TBCA, NDC80, HEATR1, DHX15, FCF1, RPL35, TUT1, GPN2, PMPCA,
PSMB6, RPL9, RPL3, RRP12, NIP7, RPS17, SNU13, INTS9, ANAPC2, ZPR1, FERMT2, ECT2, SACM1L, SNRNP35, PRPF31, CWC22, NUP85, COPS5, BUD23, RFC3, NIFK, RPS24, EIF3D, PABPN1, CHAF1A,
ARIH1, ATP1A1, LSM3, PSMB2, ESS2, PHB1, TXN, TUBGCP5, BORA, AHCTF1, RPL14, GINS4, AURKB, POLR1A, MED6, USP5, TUBA1C, YJU2, TBCB, PSMC6, TINF2, RPLP2, USP36, HARS1, SF3B3,
TIMM10, MMS22L, TSR1, BYSL, FOXD4, PPP1R12A, RPS8, ATP6V1G1, PRELID1, EIF3B, PRPF6, HAUS6, RPL7, POLR2C, CCNA2, ISY1, WDHD1, CENATAC, RPS19, MSTO1, RBM48, GARS1, NAA50, EIF3E, SEH1L,
INTS4, ILF3, NUP133, DCTN6, RPL18A, TANGO6, SF3A3, H2BC11, MED17, RFT1, PMPCB, POLR1B, SPC25, MCM5, SF3A2, U2AF2, SUPT5H, GTF2E1, DHX8, HNRNPC, RPA3, RACGAP1, SRBD1, SNAPC2, THAP1,
IARS1, NVL, WDR74, TICRR, MDN1, INTS1, IMP4, RPS3, ITGAV, CSE1L, RPL19, MCM4, SAP18, COPE, GINS3, RPN1, PRPF38B, GRB2, INCENP, ANAPC4, ALG1, THOC7, DDX54, SNRPD3, RPAIN,
PSMC2, CPSF2, RPAP1, IMP3, HAUS5, TAF1C, CCT5, RPL17, UBE2M, EIF3CL, KIF23, SF3B1, ACTR2, USPL1, MYC, PELP1, SGO1, ELP1, MARS1, YKT6, DARS1, WDR75, ELP6, METTL16, HSPA5,
SCFD1, WDR55, DHX33, CHD4, HDAC3, MED22, KRABD5, SNRNP27, EIF3G, RPL5, EIF4G2, POLR3F, CLP1, NOL10, POLD1, ACTR10, RBBP5, SAP30BP, NUTF2, SSRP1, WDR5, BIRC5, PCID2, DDX55, RPLP1,
SRSF7, OSGEP, ECD, SYMPK, UBE2I, MIS18A, IARS2, EPRS1, POLR2K, PPP1R10, NMD3, EIF2B2, SNRNP70, AQP7, AQR, HNRNPU, RMP64, PSMD13, PCBP1, NOP58, NOL6, TLN1, HSPD1, GAPDH, ZC3H8,
NUP155, SMG6, PSMB7, EFL1, ELOB, ELP3, ALG14, TUBG1, SKA3, URB1, SOD1, GTF2E2, IK, PWP2, RPS27A, TOMM22, CHMP5, RANGAP1, SNAPC3, NUP98, UPF1, CCT8, RPS14, POLR2F, TRAPPC1,
COPS8, TBCC, DDX47, GBF1, PMF1, TOPBP1, SAE1, ST20-MTHFS, EIF2B3, EFTUD2, PKM, PTK2, CDC73, ILF2, TNPO3, PSMD2, COPS4, NDC1, SLC7A6OS, PAM16, EXOSC8, SNAPC4, RRN3, NAPA, SMC4,
LSM6, POLR2G, ATF4, EXOSC6, DUT, RPS3A, NOP2, SUPT16H, MTOR, XRN2, CDT1, RPL38, EP400, ATP6V1E1, RPAP2, SF3B2, CNIH4, MNAT1, RPL26, NDOR1, CNOT3, WBP11, CACTIN, CSNK2B, RPP40,
PDCD11, KRI1, CRNKL1, SNRPC, CFLAR, VPS28, GPX4, PSMC5, PPP1R8, ZBTB35, CCNH, TRAPPC4, PRMT1, NSA2, BMS1, HINFP, SNRPG, HSPE1, SEM1, NFYC, GOLGA6A, KRR1, EIF3F, UPF2, INTS7,
LSG1, COPZ1, MCM3, TUBGCP3, EEFSEC, BDP1, POLR1F, PSMD1, SLU7, NOC3L, TUBGCP4, UBR4, NUDC, RNMT, FBXO5, WDR12, ZNF830, GCN1, ARCN1, ANAPC1, CAPZB, SMG1, TAF2, CTDP1, SENP6,
TBCD, UTP20, ANKRD20A2P, TAF5, DDX42, RPL23A, SNF8, CDC42, PDCD2, SART3, SUGP1, BRF1, SRSF10, RPTOR, RPL37A, THOC3, EXOSC4, TAF7, RBMXL1, NRDE2, GTF3A, TRAPPC11, NXF1, WDR3, TARDBP,
DMAP1, AFG2B, CCNK, CCT6A, BRIX1, EEF1A1, INTS5, RPL27A, CIAPIN1, PPA1, STX5, ACTB, SRP72, PDAP1, TONSL, EIF4E, TMED7, RPP14, EIF3H, HAUS4, HNRNPM, NCKAP1, DCTN2, PPP1R11, SMC3,
NELFA, RPL36, CSTF1, ZMAT5, SRRM1, CEP131, EBNA1BP2, RPS15, TMED2, CDC6, UFD1, MAD2L2, AURKA, URM1, PREB, RPS25, GSPT1, WDR7, GTF2H4, NUP214, ATP6V1H, RAC1, BRD4, RPS18, PCF11,
MFAP1, CMTR1, FNTB, MED4, PSMC1, CPSF3, PYROXD1, MCM6, MIS18BP1, GTPBP4, CHMP7, DYNLL1, WARS1, PPP1R7, KTI12, WDR18, ARFRP1, DCTN4, RBM17, PELO, COPS3, KAT8, COG3, ALG1L1P, PPP2CA,
FARSA, NPLOC4, PRPF3, LSM11, CIAO2B, PGAM1, DHX9, MIS12, WDR77, MMS19, ABCE1, DNAJC9, PHB2, GTF2F2, ZNF559, PRRC2A, PRMT5, NUP88, TRAPPC5, LARS1, HIRA, ATRIP, FGFR1, MRTO4, BANP,
RPS5, RPS2, TPR, VPS41, DHPS, TRAPPC8, ACTR8, DDX11, RAD51, SRSF11, ZNF207, NOP56, RSL1D1, SPDL1, NRF1, CCNB1, HYOU1, EMC3, NOL9, PAXBP1, UQCRH, VPS18, ZBTB11, POLA2, DCTN3,
PRPF4, BOP1, SMN2, DDX18, UTP23, GTF2A1, ENO1, ERH, DSN1, NOP10, THOC1, HMGN2, FXN, DDX59, MPHOSPH10, UBA2, RIOK2, GNL2, POLR3C, TSPYL5, ACTR1A, TRIAP1, RPP30, SEC61G, LSM4,
TPX2, RAD9A, ATR, SLC35B1, KAT5, SKP1, PPAN, NUP153, LTV1, PSMD12, RBM19, HAUS3, BTBD9, MCM3AP, SMG5, INTS8, SIN3A, IPO7, PHAX, CDC37, PLK4, UBE2N, SASS6, CDIPT, FMC1-LUC7L2,
SRRT, SMARCB1, NUP160, NOP9, SYF2, VIRMA, RAD17, IFITM3, HAMP, PPIL1, NAT10, RPSA, POLR3E, CTR9, MED7, PRPF40A, ORC1, NAE1, RPL15, RFC5, WDR24, RNF4, RGPD6, IPO13, PIK3C3,
XRCC5, POP7, EXOSC5, ICE1, NOP16, PPP4C, SFSWAP, CDK11A, PSMD11, INTS14, SNIP1, EIF2AK4, SRP9, NR2C2AP, ACTR6, EIF5A, CENPE, SETD1A, EIF2B1, TMEM258, MED18, DNAAF10, CENPT, NFYB, PTPN23,
RIOK1, URI1, EEF1G, TOMM40, UBE2L3, SRF, JAZF1, TIPIN, EEF1B2, NUP35, POTEG, EIF2B5, GRPEL1, PFN1, SEC16A, POLR3D, FAM86B1, TAF10, H2AX, CHCHD4, H2BC14, SEPSECS, CNOT1, GGTLC2, NSMCE3,
ESF1, PFDN5, NCAPH, BANF1, UBA3, SPRTN, BAP1, DOHH, CCND1, PAF1, STRIP1, RPS12, BCAR1, SHQ1, DNM2, MED9, GRWD1, NUBP1, EXOSC2, WDR70, RBM28, DDX23, RRS1, NOP14, TRAIP,
PABPC1, RPL13, ZNG1B, CTU2, CEBPZ, RANBP2, CSTF3, TOP3A, ARF4, VHL, EXOSC7, KLC2, TBCE, UTP3, RBBP4, EIF3M, NOL8, ATP6V1C1, CUL2, ERCC2, POLR1H, TIMM44, PSME1, NLE1, TICAM2,
AGAP6, TAMM41, CTNNBL1, DDX20, GTF3C2, GTF2H1, ATP6V1D, EIF4G1, TSG101, TBL3, ZC3H18, OTOP1, U2SURP, BUB1, RPL6, PI4KA, PTPA, OIP5, KRTAP5-7, PPIE, CCDC174, ANAPC5, DDX51, PPIL4, KCMF1,
TTK, VPS33A, PPP1CB, DDOST, NUP107, SNRNP40, ZNF492, RPS23, NAA15, PSMG3, PSMB1, SKIC8, ANAPC13, HSPE1-MOB4, TTC1, CRKL, TOP1, NUCB1, NOB1, OR4F4, LCMT1, GOSR2, VPS13D, GTF2H2C, EWSR1,
PAK1IP1, EEF2KMT, NOC4L, TMA16, VPS51, RRP15, MEPCE, BCLAF1, ATL2, WNK1, RPF2, LSM5, NCAPD2, UBAP1, MOCS3, PPIL2, UTP18, THAP11, RBBP8, H2BC13, GJA3, MAD2L1, YARS2, ABCF1, ASPM,
RPN2, GPS1, DICER1, PLRG1, AFG3L2, IFITM2, RARS1, NELFCD, CRIPTO, ZNF253, TUBGCP6, RNF8, UTP25, XRCC3, HAUS8, ELMO2, SNUPN, GLE1, HLA-C, H2AC12, PSTK, RPL34, SMG7, NOTCH2NLA, SART1,
LONP1, VMA22, MED20, SUGT1, USP7, YRDC, HNRNPH1, METAP2, PNN, CINP, TAF8, SON, NPAT, PC, XPO5, STRN, MTRNR2L8, SUMO2, LIMS1, EXOSC10, EIF2B4, TTF2, DENR, PPIA, MOG,
AK6, RTCB, NMT1, DDX24, DLG1, UBA52, ATP5MF, RTF1, DIMT1, EXOSC3, BRCA2, TACC3, RBM39, TXNL4B, SDC1, NOL11, ACTR1B, PRKRA, TRIP12, RBBP6, RAD51D, EIF4B, ELP2, PLA2G10, SRP68,
COX17, DTYMK, SMNDC1, NHP2, DHX16, LAMTOR2, PPP1CA, KANSL2, ARHGEF7, ZNG1C, AAAS, AFG2A, TSEN2, VMP1, RTRAF, DHX36, CENPA, FKBP3, 729574, UBR5, ILK, POGZ, MED21, BCAS2, ELP4,
UFM1, ANAPC15, RAB6A, ARPC4, YEATS4, INTS15, CCDC86, RNPS1, RPE, TTI1, TIMM29, RPS27, RTF2, PPRC1, RPL17-C18orf32, CUL3, FBLIM1, DNAJC8, OR1D2, RBM42, MED28, RRP1, OR5K2, PSD4, FAM25G,
POP1, CYCS, RPS21, SLC35B2, CCT7, KNL1, TRMT5, BRK1, H2BC4, STRAP, ZNF442, CHCHD1, PPP6C, CDAN1, AKIRIN2, ZNF763, EIF5B, LINC03124, OSTC, GTF3C6, SAP130, GEMIN4, GTF3C1, PDCD7, PRODH,
RPP25L, TSEN54, NDE1, TBC1D3B, ANLN, CFD, PKMYT1, USP39, INTS12, SURF6, ARGLU1, ROMO1, CENPH, AAMP, MED19, OR7D4, GNL3, STK11, HNRNPL, USP8, MAU2, NUP54, PPARGC1B, LST1, ZCRB1,
EIF6, SMC5, SRFBP1, ZNF728, MTRNR2L1, DDN, THOC5, POLD2, NSMCE1, ANAPC10, MIOS, TTI2, MRPL21, NUP62, FIP1L1, WDR33, LCE1C, RPL30, RHOQ, KANSL1, MANF, UBXN4, TREML2, IFT70A, GALP,
IPO11, CCNL1, DIS3, SPCS2, EMC7, ELAC2, GSTT2B, RPS7, ARPC3, THG1L, PSMD8, SGPP1, DCLRE1B, NOL12, MZT1, PDE4DIP, NOP53, CNN2, NSL1, MYADM, ZFC3H1, ERCC3, ZNF254, CDK2, RPL7L1,
SDHD, TIMM9, EPN3, HNF1B, RBX1, TMSB10, OR1J1, SUPT4H1, EPC2, LRRC37A3, SOCS3, TFIP11, PSAT1, RNF14, ZNF14, TERF2, NCAPD3, NUBP2, UBE2D3, CHMP3, BARD1, YJU2B, SSBP3, SPTSSA, PTBP1,
ZCCHC9, ITGB5, PSMC4, MARS2, SDAD1, KDM2A, ALYREF, GOLGA8K, SPDYE2, CEP192, NOM1, URB2, YPEL5, POLR1E, ACTR3, ABHD17A, SMARCE1, LAMTOR3, TIMM13, NBPF3, UBA5, SF3B6, CFAP20, STIMATE-MUSTN1, PPY,
HJURP, ASNS, WTAP, CTDNEP1, RFC4, ZNF468, FNTA, RUMY2, PDCD6, NPIPA1, H2AC20, ARPC2, BCL2L1, STON1-GTF2A1L, CENPC, E2F6, SETD2, SPATA31A6, UBE2C, RBAK-RBAKDN, HOXC10, UTP11, ARRB1, NHLRC2, KIN,
CYFIP1, TUBB3, PRDM10, NOC2L, DPPA5, FAM32A, VMA12, INTS6, DCTN1, TMED8, SPCS3, STARD7, COPS2, RPF1, SDHC, MED1, YAE1, IPO9, STX18, NUCLEOLIN, H2BC6, TPT1, SKA1, SPDYE1, LSM10,
PIK3R4, TMEM184A, TUBA1B, H2AC8, NISCH, TRIM49C, STAT5A, TIMM22, TIPRL, UNC50, NDUFAB1, MYBBP1A, REV3L, ZNG1E, TUBA3D, RRP7A, NUMA1, TFDP1, CXCL14, OR7A17, COX7C, ZFP69B, CDH2, SNRNP48, KIF18B,
TIMCC, OR11H1, INTS10, TMEM132A, ZNF382, C19orf53, GTF3C4, RSRC2, DR1, TUSC3, UCHL5, EXOC4, ZSCAN20, DDX19A, MED27, EXOC3, DDX21, KIF14, CDC26, CEP85, CADM4, HGS, ARGFX, C9orf78, TUBA1A,
ASB4, TOMM20, ZNF317, KRTAP4-2, RPL29, KLHL11, FGF10, EIF1, ESCO2, OR51E1, MST1, HS6ST1, GPAT2, HOXD13, KRT10, RPAP3, ERVW-1, H2AC4, UBC, POU5F1B, CDC40, STIL, INS, BRD2, DMRTA2,
SMC6, RPP38, RCL1, H2AC13, C1QTNF4, TEAD3, OR8D1, MRPS21, AARS2, PPM1E, GTF3C5, SDHAF2, DDX6, RAD51C, OR7A10, USP19, FNBP4, ZNHIT6, WDTC1, MAD2L1BP, YEATS2, CUL7, TSPYL1, CHMP1A, RNF5,
MRPS27, MRPL33, PES1, FOXL2, NKX2-5, CCDC78, PLEKHG3, NOL7, ZNF816-ZNF321P, CHGA, CYS1, MKNK1, HSD17B12, TUSC2, CAND1, TUBB8, NBEAL1, ORC4, INO80, OR2T3, WDR25, PPME1, AHCY, USP10, NPM1,
ABCB10, CCDC59, OR4N2, VRK1, NDUFS5, SLC7A8, SRCAP, PTPMT1, SEC61B, RNF20, CPSF6, PFDN4, SRPRB, OLFML3, RHOG, DPM2, CSDE1, NUP58, RAP1A, QRICH1, ANKRD36, NSMCE2, TRA2B, WAC, METTL3,
SERBP1, CYP4F11, KCNA10, ZNF574, DNAJA3, H2BC3, CSNK1A1, CMPK1, LTB4R2, NRBP1, EMC4, GMPPB, PKN2, HMGA1, OR6F1, FOXD4L6, ARID3A, CWC27, PABPN1L, ASF1B, NFRKB, OR1E2, RIPK3, GOLGA6L1, SMARCA2,
YBX1, SUCO, PPP4R2, PDK2, RPL36AL, CLPS, LAMTOR4, LTBP3, PGS1, ZNF236, WBP1L, COG8, MRGBP, CTU1, LYZL4, NUDT4, CHMP4B, RPS19BP1, MRPS23, ACIN1, THOC6, ARHGEF28, GEMIN6, GTF2H3, PDCD5,
ANKRD11, ELAVL1, HSP90AB1, CEBPE, TIMM23, VPS37A, HMGB1, DPPA3, CFDP1, SLC25A48, PYM1, ZFP1, SUPV3L1, DDX27, CMKLR1, MCMBP, PSME2, WDR46, SYT1, USE1, MYO1H, CCDC159, SLC22A17, FAM133B, VDAC1,
ICE2, MICALL1, RTN3, KRT8, KLF7, KIAA1143, OR4S1, RPL41, YY1, H3-5, C6orf15, LENG8, DDX39B, LRRC1, NFKBIE, HCRTR1, ZFP90, DDX52, CPNE7, IFNLR1, PARVA, MEN1, SH3RF2, PPAN-P2RY11, ARMC6,
TSSK6, BUD13, YPEL1, DPY19L2, ELOA3BP, INTS2, MARK2, TGS1, SLC1A5, TTC14, FAM193B, DXO, MRPS5, TOE1, ZFP36L1, KIF2C, ZNF676, RBM23, TPI1, KRTAP5-9, BET1, ABT1, ZDHHC17, NCR2, SLC16A5,
ISG20L2, MCRS1, MRPL57, OR4K13, GAK, SLC38A7, TRAF2, DNAH1, NCAPG2, TUBB1, ZNF284

Cells: HLF (Hepatocellular Carcinoma)
Setup: Timecourse, 21 Days
Phenotype: cell proliferation
